# INPP5D

Organism: Homo sapiens
Source: Harmonizome dataset LINCS L1000 CMAP CRISPR Knockout Consensus Signatures
Set type: gene perturbation
Association: gene-gene associations by differential expression of gene A following perturbation of gene B
Measurement: gene expression by L1000 assay

inositol polyphosphate-5-phosphatase, 145kDa. This gene is a member of the inositol polyphosphate-5-phosphatase (INPP5) family and encodes a protein with an N-terminal SH2 domain, an inositol phosphatase domain, and two C-terminal protein interaction domains. Expression of this protein is restricted to hematopoietic cells where its movement from the cytosol to the plasma membrane is mediated by tyrosine phosphorylation. At the plasma membrane, the protein hydrolyzes the 5' phosphate from phosphatidylinositol (3,4,5)-trisphosphate and inositol-1,3,4,5-tetrakisphosphate, thereby affecting multiple signaling pathways. The protein is also partly localized to the nucleus, where it may be involved in nuclear inositol phosphate signaling processes. Overall, the protein functions as a negative regulator of myeloid cell proliferation and survival. Mutations in this gene are associated with defects and cancers of the immune system. Alternative splicing of this gene results in multiple transcript variants. [provided by RefSeq, Feb 2014] (NCBI Entrez Gene Database, 3635)

Increased expression (249):
NFKBIE PRAME LGALS13 S100A9 NTS S100A7 EMX2 WT1 S100A8 CXCL8 XIC CXCL3 TNC CXCL1 CXCL10 AK4 BIRC3 SLC44A4 CXCL9 HPGD PTGS2 TRIM16 IGFBP2 F2RL1 SRC
CXCL5 NQO2 ERAP2 RCAN1 BCL2A1 AMIGO2 CD69 CXCL11 IL15 PAK1 BHLHE41 TPM2 PITX3 GCH1 MARCKSL1 TNFAIP3 TBX3 IER5 CRK CLEC11A ADAMDEC1 CA12 CD1E SLC4A4 ADAM28
LGALS2 EIF3I MAGEA3 ESR1 GYPC KLF4 MDFIC IRF1 GJA1 FZD5 S100A12 FLOT1 TCEAL9 MREG FERMT1 AHCY KLK10 MLPH NT5E KCNN4 PRKD1 RASGRP1 DNAJB2 RHOBTB1 AOC1
CCL20 ELANE RPL36 CLIC5 MNAT1 ACTA2 MX2 NSG1 SLC47A1 MMP11 MME CXCL6 EHF CDK14 LTA4H VEGFC BBOX1 GALNT12 PLAT PLA1A TBC1D4 GALNT6 PI3 CDC25B PNMA8A
MMP10 ECI2 SLC35A3 PRTN3 OXTR NFE2L3 SERPINB6 CD200 SOX17 LBH CERS6 PMEL GREM1 ZSCAN18 ARID4A HMGA1 IL32 MRPS16 P4HA1 AMMECR1 B3GNT2 BTG3 MPO TMEM158 ZC3H12A
DRC9 PACSIN3 IDH3B GATA6 RPL14 TNFAIP2 GMDS NXT2 ASRGL1 SPART RIPK4 BTN3A1 SCEL SLC25A14 BIRC5 TRAK2 ZDHHC6 CST7 TMEM14B APOC1 ZWINT GZMK HERC5 HMG20B KCNJ15
ENPEP CYB561 TFEC TYR CXCL13 SNHG32 CD48 CD1C RGS10 RGS13 DUSP2 GPR161 H2AC6 HOPX LPXN ITGA4 CLNS1A NDUFB5 SNCA CLEC2B GBP1 LY75 NT5DC2 TNFSF10 RHCG
RPL29 IER2 SELL SERPINB4 TSPO RAB11FIP1 SLC6A8 HPF1 ADA LOC730101 TRAF1 RPS5 GIPC2 TNNT1 FBXO11 TSPOAP1 MYB BAK1 VCAN IMPDH2 LMCD1 CA9 ITK HERC6 SPRR1B
PEA15 IFIH1 NUSAP1 HLTF AKR1B1 OBSL1 CCL19 MMP14 GALNT14 ZNF337 SERPINB9 RAB38 ABCC4 CLIC3 LSM4 SERPINB3 COG4 PODXL PCNA NVL RAC2 TRAPPC3 PSMB4 CD55 ADGRE5
LOXL1 RMND1 MCUB GSAP CR2 NPR3 SULF1 CEBPA CD83 IL1RN STEAP1 RGS2 DDX60 MEX3D NAB1 KRT81 ZNF133 LIAS PCGF2 WNT5A DNPH1 MNDA ETHE1 PLGRKT

Decreased expression (250):
ADI1, SNAP25, SIRT3, ACD, REEP1, RHOBTB3, WASHC4, PLA2G2A, MGLL, HMGCS2, SC5D, A2M, PCSK1, NMNAT2, NFATC3, CTNNAL1, SDC2, STK10, CADM1, LMO3, BEX1, F3, SYT1, MFAP4, RPS4Y1,
MAP7, NPTN, LYPLA1, RHOB, CRISP3, SLC26A2, AKR1C2, APOD, S100P, GNAS, POLR2D, GPC3, CYP1B1, CHST15, MGP, LTF, GOLPH3, GPM6B, CD163, SDHA, CPD, PCP4, ABHD3, SERINC5, APLP2,
ACSL1, C1QB, HYOU1, HLA-DQA1, LPCAT1, NEFH, AZGP1, TMT1A, LITAF, ABAT, FRZB, NR2F2, KCTD12, COL9A3, PENK, SETBP1, CPE, THBS4, ATP6V0D1, SLC7A6, TGFBI, RCAN2, TYROBP, PCSK6, TIMP3,
CD14, KCNK3, COBL, BPIFA1, GAS7, CCL4, DNAJB6, LAMB1, PERP, ENPP4, TMED5, GPX3, CDO1, YWHAH, IL17RB, F13A1, AQP3, NPTX1, ACTC1, FKBP5, SORL1, TRIM29, CEACAM6, MINDY1, CARMIL1,
PHLDA1, DNAJC6, DCLK1, H2AZ2, L1CAM, PRKAR1A, CCNB1, AGT, STMN2, SIK3, APOLD1, SCRG1, SPINK1, CHGB, LGALS1, NR2F1, AGL, RDX, RAB8A, RTN4, ZW10, CERK, CDA, GOT1, GRIA2,
PCDH9, SLIT2, GPRC5A, MMP2, COL4A2, TGFBR3, NEFM, SERPING1, TACC2, GSN, ELN, CP, RTN1, COLEC12, MAP1LC3B, PTPRN2, MCOLN1, TM9SF3, STC2, TACSTD2, PHYH, CLU, VSIG4, C1QA, FN1,
RTN2, NIT1, EPHX1, MAP1B, GSE1, NPTX2, SPARCL1, NSG2, ZBTB16, AKR1C1, VCL, DHRS2, IL6ST, ARIH1, SPTBN1, STK39, EXPH5, TRIM8, SOX9, ANKRD10, CCP110, NFASC, GLUL, KCND3, PI4KA,
TULP3, SLPI, SFTPA2, EFR3A, CD209, PIK3R1, IGFBP5, MARCKS, ANKRD11, CTSA, PGAM1, SOBP, BAZ2A, CES1, CFB, SPOCK1, CCL13, ITGA8, WNK1, TIMP1, DPYSL2, SECISBP2L, SDHAP1, LGALS3, CREB3L2,
EYA1, THBS1, CRTC3, PPP3CA, TAGLN, ISG15, ZBTB38, ATP2A3, PGBD5, SPP1, SEC62, FADS3, NFIB, PAPSS1, SFTPB, GATM, PDZD2, NTRK2, CHD4, DCLRE1C, CD93, ADCY1, WIPI2, PELI1, CALCA,
NFAT5, CPB1, PGAP6, ZBTB35, SFTPC, CERT1, HMBOX1, NDUFA6, SMC1A, SARAF, SORBS1, FRY, NPM3, NCOA2, P2RX1, C3AR1, SEPTIN10, UBE4A, NCAM1, AQP9, PGD, PDE4A, TGFBR2, PDE2A, SLC16A2

Link: https://ncbi.nlm.nih.gov/gene/3635
